Set: Total Shrna-Mediated Tarbp2 Knockdown GSE130869 1
Species: Homo sapiens
Database: Enrichr library RNAseq Automatic GEO Signatures Human
Study: GSE130869
Set type: genes differentially expressed between conditions of a GEO RNA-seq study

Up-regulated or higher (250):
TMED7, AHNAK, JAG1, ENY2, PRNP, ARL4C, FHL1, UQCRC2, DYNLT1, F2R, CENPF, DYRK2, INA, RP11-449H3.3, BOLA2, PREPL, C1QBP, H2BC18, LGR4, MRPL51, ADAMTS6, BROX, MTRR, DLD, PHB2,
CCNA1, ISYNA1, MT-CO3, THSD1, GRWD1, NELFCD, PFDN2, HNRNPDL, TCAF1, NPM1, MT-CO2, S1PR1, RNF182, ADAR, MLF2, PDCD2, BASP1, RABGGTB, FAM9C, ERI1, KRT18, CAV1, HSPE1, ANK3, SAMD1,
PNMA8A, PRDX3, ITGA4, TARBP2, EOGT, ALCAM, ELAC2, FAM3C2P, TMEM64, SLC25A6, CBLN2, NDUFS2, NME1, EFNB2, ANKRD28, NDUFS6, ID4, ISG20L2, F2RL1, ITPRID2, HMGN2, RRN3, RBM27, RPL28, MBNL1,
CEP20, IRF2BP2, H2BC5, TUFM, RPS27, SRPX, TCERG1, RPS23, CDCP1, PFDN6, PNMA2, ID2, PLK2, TXNDC17, DCK, ATP2B1, SOX9, WDR3, HSPA1A, HES1, FZD7, AKR1B1, MYO10, DSTN, PELP1,
PTBP3, CDCA7, HNRNPU, ITGA2, UBASH3B, DCAF13, MRPL16, NSMAF, FAM3C, TOMM22, SINHCAF, CYB5D1, MT-ND3, PRMT1, ATP2C1, FN1, SUGT1, CFL2, C5orf22, IGF2, GLDC, PAFAH1B2, CALB2, PTMS, PGK1,
ENSA, RAD21, RNF167, TUBB3, RUVBL2, ALDOA, HNRNPH1, FGD4, DDX47, RIPK4, MPDU1, TMSB4X, TPM2, CERKL, NEFH, RAB27B, RRM2, ATF4, RPL14, KARS1, KHDRBS3, SLC39A8, IMPDH2, SKP2, AURKA,
CCND2, EIF5A, UAP1, PAQR4, NCBP3, GPS2, GDF6, MYBBP1A, IFRD1, TNNT1, SPP1, MAP2, PIMREG, TGM2, EMG1, SKIC3, CDKN2C, BTF3, MAT2A, TNIK, CACYBP, MCM10, CD9, CLEC11A, ATP5PB,
GEMIN5, BMP6, CPNE3, GAPDH, PAGR1, MEF2C, LGALS1, POGK, DPYSL3, SCG2, HSPA1B, MSH6, BZW1, MTHFD2, NUP88, CKS1B, GPAT3, CTCFL, SMAD5, HSPD1, RRS1, PDIA4, SYCP2, KLHL42, UBLCP1,
NFYA, LMO4, MAPRE1, FERMT1, NEK7, CDO1, SLC16A1, MMP16, TM4SF1, MT-CO1, PFDN4, RPS21, MOSMO, PMEPA1, AC013461.1, SUDS3, MYADM, RBM8A, RDH10, TRIM28, MMP1, ATP11C, STMN3, S100A10, NBN,
DAZAP2, EMP1, FABP5P7, PFN1, FABP5, PRPF8, ARHGAP29, PKM, UBE2M, LIN7C, ATP5F1E, ITGAV, PARP1, HNRNPA1, KRT8, MRPL44, SPDL1, RPS4X, ETNK1, NSUN2, EEF1A2, MRPL19, MRPL36, DNAJA2, NUP50

Down-regulated or lower (250):
ABCA3, ACSL4, ACTN1, ACTN4, AKAP12, AKT1, ANKRD1, ANKRD6, ANKS6, ANO6, ANXA7, AP3D1, APLP2, APOE, ARHGEF12, ARHGEF28, ARID2, ASAP2, ATP6V0E1, AVL9, AXL, B2M, BEX4, BLVRB, BMAL2,
CAB39, CACUL1, CCDC97, CCNC, CD163L1, CD2AP, CD59, CD99L2, CDC42BPB, CDCA4, CDK6, CEBPG, CLPTM1, CMTM4, COL12A1, COL6A2, CPSF2, CREBRF, CRIM1, CTNNBIP1, CYBRD1, DARS1, DCAF10, DCBLD2, DEDD2,
DHRS2, DHX32, DICER1, DKK3, DLG5, DOCK11, DPY19L3, ECPAS, EHD1, EIF2S1, ELK3, ELOVL7, EML1, EPG5, ERCC1, ERCC2, EXOC2, FAM168B, FBN2, FGFR1, FKBP9, FLII, FLNC, FOXN3, FRMD6,
FRS2, FSTL1, GABARAPL1, GAGE1, GAGE12F, GAGE12G, GAGE2A, GAK, GALC, GALNT13, GARS1, GDA, GLUL, GNAQ, GPR176, H2AZ2, H6PD, HBP1, HDAC7, HDAC9, HEG1, HERC4, HERC5, HEXB, HIPK2,
HMGCS1, HNRNPUL1, IL13RA2, ILRUN, IRGQ, ITGA5, ITGB1, KBTBD2, KDELR2, KHNYN, KIF21A, KIRREL1, KLHDC3, KLHL24, LAMA2, LAMC2, LAMP2, LIN28B, LPIN2, LRRK2, LTBP4, MAN1B1, MAPK1, MAPK6, MAPKAP1,
MED23, MED29, MEGF8, MEIOC, MGAT4B, MOXD1, MSANTD3, MTOR, MXRA7, MYPN, NECTIN2, NELL2, NIBAN1, NRIP1, NSD2, NT5C2, NT5DC1, NT5E, PACS2, PAF1, PAG1, PAPSS2, PARP14, PCGF5, PDCD4,
PEA15, PHC2, PI4K2B, PINK1, PKD2, PKP4, PLA2G4C, PLAU, PLAUR, PLD3, PLEK2, PM20D2, PPIB, PPP1R37, PROS1, PRRC2B, PSAP, PSEN1, PTEN, PTPN21, PTPN3, PTPRA, PTPRK, PVR, PXDN,
QTMAN, RBM42, RBMS1, RCN1, RDH11, RELB, REV3L, RHOB, RIOK3, RNF217, RNF38, RP11-382A20.3, RPS19, RRAGD, RUBCN, RUSC2, SALL3, SBNO2, SCRN1, SEMA3E, SERPINE1, SGK3, SIPA1L3, SLC35D2, SLC48A1,
SMG9, SMS, SMURF2, SNX8, SPTBN2, SPTLC2, SQSTM1, SSR3, STAM2, STX3, STX7, SUPT5H, SYNE2, TCEAL9, TFE3, TM9SF3, TMBIM4, TMBIM6, TMEM245, TMEM250, TMEM259, TNIP2, TRAF1, TRAF3, TRPM7,
TSPAN6, TWF1, TYRO3, UBXN4, UGCG, UGGT1, UNC13B, USP9X, UST, VCL, VDR, WDR62, WNT5B, WWC3, YIPF3, YPEL5, YY1, ZEB2, ZNF181, ZNF226, ZNF260, ZNF302, ZNF367, ZNF704, ZP3
